Organism: Homo sapiens
Source: Harmonizome dataset Tahoe Therapeutics Tahoe 100M Perturbation Atlas
Set type: drug perturbation
Association: gene-drug perturbation associations by differential expression of gene following drug perturbation
Measurement: gene expression by RNA-seq

Increased expression (100):
IGFBP3, SERPINE1, GRB10, GPRC5A, EIF1, P4HB, SRRM2, FAM20C, TMSB10, PTGS2, RABGEF1, HLA-B, PGK1, DDIT3, PID1, ANKRD11, TRIO, HNRNPA1, LRRFIP1, EIF4H, NHS, LOC112694756, CSGALNACT1, OS9, CALU,
ABCA1, SERPINE2, BZW1, SLC6A6, PTPN12, UBR4, VMP1, RUNX2, HDLBP, CEP250, PTTG1IP, AOPEP, TMSB4X, HSPA8, KANSL1, SQSTM1, ZMYND8, PFKFB3, ZFAND3, MRPS6, DNER, PPP1R15A, NAMPT, SHB, DOCK5,
ADM, ITGA5, NGLY1, ACTG1, HLA-A, SETD5, EIF3B, RPL4, NAV2, CNOT12, ENO2, MYH9, FAM13A, BTG1, MAP3K5, BNIP3, GNPDA1, GFPT1, COPA, OPTN, CXCL8, DYNC1H1, CTDSP2, RPL23, TPT1,
P4HA2, SND1, ARHGEF2, SERPINB9, PFKP, CD55, DHFR, OGA, AHNAK, LIMCH1, NCOR2, SLC5A3, YWHAG, HLA-C, PLIN2, YWHAZ, MON2, MARS1, C6orf62, RPL35A, HERC4, KIRREL1, KCNMA1, ANXA2, SEC23A

Decreased expression (100):
HSP90B1, GAPDH, NDRG1, ITGA2, CD44, HSPA5, MT2A, ELL2, USP34, RPS2, IMMP2L, EFNA5, HIF1A, MAGI2, PDE4D, FTL, ZSWIM6, DST, GFPT2, LMAN1, KTN1, NIPBL, PLOD2, RAD51B, RBM39,
FNDC3B, MAST4, GPC6, ARIH1, ASPH, TFPI, DPYD, ALCAM, KDM2A, PNRC1, PITPNC1, MBNL1, DTNA, CTNNB1, EDIL3, PSD3, TAS2R14, GPHN, ITGB1, CEP350, ZBTB20, MAP4K4, ABL2, AKAP12, FBXL13,
NR3C1, SAMD9, LOX, PPFIBP1, ACTR2, DCBLD2, RBMS3, TANC2, AKAP9, SYT1, ARHGAP5, KDM7A, FER, ZEB1, MYO6, USP53, ATP2B4, CANX, PALM2AKAP2, PHLDA1, POTEF, CLTC, SSBP2, ZFP36L1, STK38L,
RYBP, PIAS2, AADAC, RICTOR, INTS6, UBXN4, TFPI2, P4HA1, UBA6, PRG2, HMGA1, FNDC3A, MED13, ARID2, CDH13, CHD1L, FHL2, RBPJ, PHIP, BIRC3, CFAP20DC, JMJD1C, PAPOLA, CDK6, TXNRD1

Gene list: Irinotecan (hydrochloride)_NCI-H1792
Irinotecan (hydrochloride) perturbation in NCI-H1792 cell line (Tahoe Therapeutics)
